METAP2
Homo sapiens, Harmonizome dataset CM4AI KOLF21J CRISPRi Gene Perturbation Atlas

methionyl aminopeptidase 2. This gene is a member of the methionyl aminopeptidase family and encodes a protein that binds 2 cobalt or manganese ions. This protein functions both by protecting the alpha subunit of eukaryotic initiation factor 2 from inhibitory phosphorylation and by removing the amino-terminal methionine residue from nascent protein. Increased expression of this gene is associated with various forms of cancer and the anti-cancer drugs fumagillin and ovalicin inhibit the protein by irreversibly binding to its active site. A pseudogene of this gene is located on chromosome 2. [provided by RefSeq, Jul 2008] (NCBI Entrez Gene Database, 10988)

Set type: gene perturbation
Association: gene-gene perturbation associations by differential expression of gene A following perturbation of gene B
Measurement: gene expression by RNA-seq

Increased expression (240):
DCDC2B, SHBG, ADAM29, CD177, F2, MUC20, KCNH4, GJA9, CEL, ANKRD31, SLC24A5, LECT2, NOXRED1, GCKR, MUSK, C2CD4D, BOLL, HES3, RAMP3, CHTF8, GBA3, PRR20G, MUC1, GP1BA, CHRNB4,
LMX1B, SLC22A13, EGFL6, NFAM1, CD160, LRG1, GLUD2, PEAR1, FOLR2, GJA10, TKTL1, ASPA, MFAP4, SULT6B1, THSD1, SP5, REM2, HMX3, OR51M1, SLC10A5, OLFML2B, PRSS21, CHD2, MPL, STRA8,
B3GALT2, KCNE2, HBB, MCOLN3, C16orf86, CCDC38, HBM, ACOT12, RAPSN, SLC26A4, LOC107986837, SLC2A7, APOBEC3H, C1QTNF9B, ANO3, ABCC11, OR1C1, TMEM40, TSPAN8, OR2F2, HNRNPCL1, COX8C, SLC2A2, C3AR1, CIMAP2,
FAM240C, LOC124902694, AKAIN1, MAJIN, CCDC198, CCN6, VSIR, SQOR, PHF24, ETFDH, LRRC73, FRK, TFPI, DMP1, IL12RB1, DNAI2, BAX, GPR75, ENPP3, PDE6C, SLC5A1, CHRNG, OR52H1, C1orf87, CYP2F1,
PABPC1L2A, VCX3B, PGA5, PGLYRP2, GJD2, SLC12A3, C6orf118, SLC9A2, HSPB6, MIA, OR2AT4, SLC26A9, WFDC8, C18orf63, DNAH12, DNAJB13, TMEM132A, AMN, GDPD4, VWF, ITGBL1, APOB, LRRC32, LRRC36, DOC2B,
GNG8, NKX6-1, AGR2, ALOX15B, IFI16, RBM20, ADORA3, GOLGA6C, UGT2B17, KAZALD1, COX6A2, FOXE3, TEKT5, TEX19, CFI, KLF4, UTS2R, C8G, NOX1, GCOM1, CXCR2, CFAP61, CRYBB3, AQP3, ADAP1,
RASGRF1, WNT10B, MAP10, ADRA1D, TRAF3IP3, CLRN2, SYT5, CEACAM20, STOML3, CHRDL2, MSLN, KCNK15, SLC18A3, DCST1, OR6B1, FCER1G, SLC36A2, TM4SF19, GRAPL, ANKRD2, SCN3A, PPEF2, MMP3, ADCY4, APOD,
ARHGAP40, CYP2C19, MLC1, PLXNB2, FOXB1, ADGRG3, C5orf47, IFT43, CD226, TFCP2L1, KCNJ8, SLC22A31, MESP2, RPS6KA6, PPP3CC, ITPK1, FGF19, SERTM1, ZSCAN16, METTL16, PLAAT3, DNAJC11, SDAD1, YAP1, TBXA2R,
CDCP2, MKRN2, STUM, USP53, TAMM41, AIF1, CHMP3, C2CD2, CCL26, WNT3, MAPRE3, RASGEF1B, FXN, DOCK3, GSK3B, CCDC149, DEDD2, MED6, ZNF579, PSMA4, MPP7, CAAP1, SLC7A8, POLG2, ZNF571,
PGD, ZFP62, ALPK3, TRMT10C, PXK, ARMC3, TESC, ADARB2, KIF23, SERPINB9, CASKIN1, MLLT6, CADM4, MCM8, TRO

Decreased expression (104):
PSMB9, NATD1, CCDC39, NPIPB11, SIAE, RBM46, ACP5, SRRM5, PLA2G15, ARHGAP18, CNTN3, PPP1R17, LRATD2, BID, TMEM200B, NKX3-1, RUNX3, SP6, CLCF1, PTGDS, SGCG, ELMOD1, PLCZ1, WFDC13, KYNU,
TTLL9, HCST, SPOCK2, CDH6, THPO, SPINK6, PCDHB9, DGAT2L6, PGF, TRPC6, ZNF492, FITM2, LMOD3, ITLN2, ADGRA2, CERS3, SLC6A11, PENK, NAT1, WNT4, CYP2C18, GPR171, MSRA, RGPD5, ZNF444,
PRR14, RNF180, SUPT4H1, EID3, PAFAH1B3, UTP15, ZFP69, RGS20, ERVH48-1, ABHD12, ASTE1, CRTC2, SPDYE10, PIP5KL1, LIN7B, UEVLD, PDIA4, MLF1, NT5C2, NFYB, VPS13A, ERGIC1, ZNF362, SYNCRIP, DOCK1,
BBS2, SERPINE2, DCLRE1C, PIK3C3, PIM2, ATF6, ZUP1, ADGRE5, PMS1, MARCHF10, SLC25A10, FTCD, QPCTL, TIGD5, ANKRD54, ZNF630, IFT25, F13A1, NUDT19, ILDR1, SHC2, ARHGEF25, COL2A1, RND2, TLCD4,
SLC6A6, JAM3, YWHAB, HERPUD1
